MCF7 TANESPIMYCIN 10UM 24H
Homo sapiens, Enrichr library Sciplex Drug Perturbation Signatures 2025

Set type: genes differentially expressed after treatment with a drug or compound
Resource: https://jaspar.elixir.no/

Up-regulated or higher (498):
N4BP2, UBR4, TOP2A, MMAB, ARID2, DCAF7, LRRC58, SLC38A6, CHD8, TCF25, TAF1, YPEL3, MDH2, CAB39L, ARHGAP12, CENPE, HIPK2, BLTP1, TRIM56, TMPRSS4, CAB39, PTPRD, TNRC6C, LARP4B, HSPA5,
NBEA, PTTG1IP, CFH, GNGT1, TPT1, NUCKS1, BPTF, CANX, MDGA2, PPDPF, EIF2AK1, FGD3, ABCC5, MAPK10, OGA, TUG1, EFCAB14, LNX1, IREB2, SIAH2, GFPT1, HYOU1, RPS27, LDLR, ZMYND8,
NR2C1, SGPP1, ASPM, SPPL3, NIPBL, SOS1, ABCA5, FBXW8, CST3, ATRX, RPS16, ADNP, SLC7A2, APP, SEZ6L2, KRIT1, CALU, PSD3, MAP3K3, SVIL, SLC19A2, SON, DNAJB6, RANBP9, GRSF1,
SLC12A2, CAPN9, TM7SF3, GOLGB1, ESD, PPP2R3A, HUWE1, GRID1, FGFR2, SGMS1, BRD2, TM9SF3, TRIP11, RPL10A, AHSA1, SYDE2, ITM2B, CCDC186, TMF1, GNPTAB, ATL3, TUBD1, THOC2, GAS2L3, RPS11,
AKAP11, RPS20, PTPN13, ENPP1, ATP2A3, WIPF1, TSPAN14, GSK3B, HACD3, ANKRD50, CYB561, PLCB4, KSR2, ARFGEF1, COPB1, TOP2B, HLA-E, FDPS, CHD4, PRSS8, MUC1, SLC26A2, ANK3, SERF2, UBR5,
PITPNA, TMEM263, PDPR, TASOR2, HSPA9, GAB2, SPINT1, RAB3D, CACUL1, ZDHHC20, KIAA1549, SRGAP1, KIDINS220, SLC44A2, DDX17, APOLD1, ROBO1, PPP2R5C, ALCAM, RPL37A, LRMDA, UBE2H, MYO5C, CBX5, FOXA1,
HS6ST1, SCAMP2, ARFGEF2, HSPD1, HECTD4, BCAR1, GREB1L, CCNI, RO60, LRRFIP1, MTMR14, ARRB1, TOGARAM1, UBE4A, MPP7, CBFA2T2, ATP1B1, ARL6IP1, UCP2, SMARCD2, SLC25A29, MBOAT7, ENSA, CDH18, ZBTB20,
PNPLA8, ZKSCAN1, RGS6, PLIN3, COBL, DSPP, COX7A2, ZNF43, CACNB2, LRP10, RBM47, MACROD2, PIAS1, SPOPL, ADGRG6, ITSN1, NAA50, DECR1, PLD3, LATS1, MXD4, STARD13, EPHA6, VPS45, DYNC1H1,
DRC8, NEDD4L, SF3B3, RBM28, ADAMTS19, SEC31A, NEMF, PDCD4, PDIA4, FAAH2, NFAT5, SH3BP5, SF1, ACACB, CCDC170, LGALS3BP, NUMA1, ATXN3, SYT1, CALR, RSBN1L, TMEM64, CHD6, SLC11A2, FAM107B,
QPRT, PDE4D, HCFC1, AUTS2, UGCG, CD99L2, GPATCH2, ATF7IP2, BAZ1B, RPS8, DCDC2, CCDC47, TENT2, TM9SF2, INSIG1, RPL30, PAPSS2, PRLR, PHF21A, COPA, HMGB1, TXNRD1, GNB1, AVPI1, LYPD6B,
TRPS1, BCAS4, ZNF652, ATP6V1G1, NRG3, CAMK2D, CD55, ERMP1, SRRM2, DHCR24, ATF7IP, MYO5A, SOX2, CREBRF, NOTCH3, LARS2, PCDH7, HSP90AA1, HSPH1, SNED1, MRTFB, BCAS3, STRN3, ITPR2, HP1BP3,
DNAJA1, DCLK1, CHPF, PAN3, ATP8B1, ERBB2, ACVR1B, VPS8, HSPA1B, EIF2AK3, PLEKHA5, RPS28, DCTN1, MCM3AP, CFAP97D1, PSMA1, BAZ2A, CAPN2, SYNE2, KLHL24, UBC, PRKD2, MBTPS1, RPL18, PDE10A,
ATXN1, CSDE1, MARK3, ATP8A1, SLC38A1, SIPA1L1, WDR44, RPS6KA2, BCKDHB, DNAJB1, NR3C1, PARD3B, METTL16, FAM174B, DHCR7, RNF43, FTL, ERBB3, HMGCR, CKS2, GAN, APLP2, CMYA5, ABHD3, FXR1,
DSCAM, TMBIM6, SHANK2, REPS1, ERC1, KIAA1217, JAK1, RPS29, EIF4B, PRKG1, RPLP0, SDK1, LTAP1, GPRC5C, HDLBP, RERE, DIP2B, HEATR5A, HSPA8, RPS21, MARCHF6, PCBP2, CALCR, RABGAP1, ZNF37A,
PTPN21, SEC61A1, MIA3, NUCB2, RNF115, PTPN14, PRRC2C, CKAP5, BICD1, CLIP1, ATOSA, TAOK1, PRR11, SLC43A2, USP8, UNC13B, GOLGA4, CLEC3A, PRDX1, BASP1, PPP2R3C, DAG1, ZBTB7A, SYNJ2BP, STAG2,
GOLGA2, PERP, CERS2, PCYOX1, NHSL2, LRBA, KDELR1, HNRNPUL1, MRPL13, ROCK2, CTNNA3, SLC35E1, RGS17, FLNA, GLCCI1, MTDH, CPLANE1, ARHGAP21, SERINC3, WWOX, SDC4, UBE3A, VIRMA, MED13L, LIMA1,
CEP350, NCAM2, PDIA3, KDM5B, ERC2, LPGAT1, RAB10, RPL37, USP9X, CLU, SEC16A, RBL2, BCL2L1, SURF4, HSPA1A, CENPF, RBM39, SPTLC2, CAND1, SEL1L, SLC39A6, PTPRF, SQSTM1, NFE2L1, TAPBP,
RPL15, NBAS, RPL34, SQLE, APPBP2, DCAF5, CHD3, RPS6, ERBB4, EEIG2, STK38, MAN2A1, RSF1, LMAN2, UBQLN1, AKAP9, PHF3, SNTB2, TXNIP, NQO1, NUCB1, PEDS1, TTC6, RPL27A, SCARB2,
PIK3C2A, SSBP2, EPB41L5, UBE2R2, PRPF3, AMFR, PRPF8, TAOK3, PDE3B, GCC2, GNAS, GDNF, KMT2A, TAX1BP1, BCAS1, GOLM2, HMGCS1, GLG1, RPS18, VPS13B, TACC2, PLOD1, USP22, RPL38, CTNND2,
RRBP1, PAWR, MUSK, CAPNS1, SEC23A, SRP54, SCD, EIF4G1, LTBP1, UST, KLK11, TGOLN2, TENM3, HSP90AB1, NUFIP2, CMTM6, HSP90B1, GOLGA8B, FHIT, LGALS12, VPS13C, PANK3, TP53

Down-regulated or lower (498):
ABAT, ABL1, ACAP2, ACLY, ACOD1, ADCY1, ADCY8, ADCY9, ADIPOR2, AGAP1, AHCTF1, AK1, AMZ1, ANKS1B, ANO10, AOPEP, APBB2, APRT, AREG, ARHGAP11B, ARID1B, ARL15, ARPC2, ARSG, ASCC3,
ASH1L, ATAD2, ATAD2B, ATP2A2, ATP9A, ATXN2, ATXN7L1, B4GALT1, BAZ1A, BMP7, BMPR2, BRAF, BRCA1, BRI3BP, BRIP1, BRK1, BTBD7, BTBD9, BTRC, C2CD5, CABLES1, CACNG4, CADM1, CADPS2, CAMKMT,
CAPZB, CASP8AP2, CBFB, CCDC88C, CCND1, CD151, CDC42SE2, CDK17, CDK6, CELSR2, CEMIP2, CENPP, CERS6, CFAP44, CHCHD3, CHD9, CHLSN, CLDN7, CLIC4, CLOCK, CLSTN2, CMC2, CMSS1, CNKSR3, CNNM2,
COL18A1, COL5A1, COP1, CPA6, CPEB3, CRKL, CTNNA1, CTSD, CUX1, CXXC5, CYBA, CYP1B1, CYRIB, DAAM1, DCTN5, DDAH1, DDHD1, DDX5, DDX56, DEK, DENND1A, DGKH, DHRS7B, DLG1, DLG5,
DNAJC22, DNAJC5, DNM2, DNMBP, DNPEP, DOCK1, DOP1B, DPH6, DTNA, DTNB, DYNC2I2, E2F3, ECE1, EEFSEC, EEIG1, EHMT1, EIF2B3, EIF4G3, ELF2, ELOF1, ELP2, EMP2, ENO1, EPHA4, EPN2,
EPS15L1, ERLIN1, ESR1, EVL, EVPL, EXOC6B, EXT1, EYA2, EZH2, FAF1, FAM117B, FAM193A, FAM222B, FANCA, FANCC, FASTKD4, FBXL17, FBXO11, FBXW7, FCHSD2, FERMT2, FLNB, FMN1, FNBP4, FNDC3A,
FNDC3B, FOXK1, FOXK2, FRYL, FUS, FZR1, GAPDH, GATA3, GATAD2A, GATAD2B, GEMIN5, GFRA1, GIPC1, GLI3, GMPS, GNA12, GNA14, GNAQ, GPHN, GPRC5A, GREB1, GRHL2, GSE1, GTF2I, H2AJ,
HACD2, HDAC1, HECW2, HELLS, HERC2, HIF1A, HLCS, HM13, HNRNPAB, HNRNPC, HNRNPF, HOMER2, HS3ST3A1, HSPB1, IFI6, IGF1R, IGFBP5, ILRUN, IMMP2L, INPP4B, IPO4, ISG15, ITGB4, JARID2, JMJD1C,
KANSL1, KAT6B, KCNJ3, KDM6A, KIF11, KMT2C, KNTC1, KPNB1, KRT18, KRT19, KRT8, L2HGDH, LAPTM4B, LCORL, LDLRAD4, LIMS1, LMBR1, LRIG1, LRP1B, LRP8, LSM14A, LSR, MACF1, MAGI3, MALRD1,
MAML3, MAP3K1, MAP3K5, MAP4, MAP7, MAPK6, MAPK8, MAPKAPK2, MAPT, MAST2, MAST4, MB21D2, MCM10, MCM4, MCM7, MGAT5, MGP, MIDEAS, MKI67, MPHOSPH8, MPP2, MREG, MRTFA, MSH2, MSI2,
MTHFD1L, MYB, MYBL2, MYL12A, MYO10, MYO1D, MYO6, MYO9A, NAALADL2, NARS2, NAV1, NCOA3, NCOR2, NEBL, NECTIN2, NF1, NFATC2IP, NHP2, NHSL1, NLN, NMRAL1, NR2F2, NR6A1, NRCAM, NRDC,
NRIP1, NSD2, NT5C3A, NTN1, NUP210, NUP98, OSBPL10, PA2G4, PACS1, PAFAH1B1, PARD3, PARD6B, PBX1, PBX3, PCF11, PCLO, PCSK6, PDS5A, PEAK1, PFN1, PGCKA1, PHACTR4, PHF14, PIGL, PIK3CB,
PIK3R1, PITPNC1, PKM, PKN2, PLOD2, PLXDC2, PMEPA1, POLA1, POLE2, POLK, POLR2A, POTEF, PPA1, PPM1E, PPM1G, PPM1H, PPP2R5E, PPP3CB, PPP6R2, PRIM2, PRKAR2A, PRKCA, PRKCE, PRKDC, PROSER2,
PSEN1, PSMD12, PSME3IP1, PTGES2, PTGES3, PTK2, PTMA, PTPN12, PTPRE, PTPRK, PTRH2, PUM3, PUS7, R3HDM2, RAB22A, RAB30, RAB31, RABL6, RAD51B, RAD9A, RALY, RANBP17, RAPGEF1, RASSF3, RBBP6,
RBL1, RBPMS, RCL1, RCOR1, RERG, RGS3, RHOBTB3, RHPN2, RIPOR3, RMND5B, RNASE1, RNASE12, RNASE3, RNF168, RNF19A, RNF213, RNF24, RPLP1, RPS4X, RTN4, S100A11, SAE1, SAP130, SAPCD2, SASH1,
SCAI, SCAPER, SCARB1, SCD5, SCUBE2, SEC11A, SEMA3C, SEPTIN11, SEPTIN9, SFXN2, SIDT1, SIL1, SIPA1L3, SKA2, SLC1A5, SLC25A1, SLC25A24, SLC25A25, SLC39A11, SLC4A7, SLC7A1, SLCO3A1, SMAD3, SMC3, SMCHD1,
SMIM44, SMURF2, SMYD3, SNX24, SOX4, SPIDR, SPNS1, SPRED2, SPTSSB, SREBF2, SRGAP2, SRPK2, SSR1, STRBP, SUCLG2, SULF2, SYNCRIP, SYTL2, TACC1, TAF1B, TAF3, TANC2, TASP1, TBC1D16, TBC1D5,
TBC1D9, TCERG1, TCF7L2, TET2, TEX2, TFF1, TFRC, THADA, THBS1, THSD4, TIAM1, TK1, TM9SF4, TMCC1, TMED8, TMEM150C, TMEM164, TMEM178B, TPCN1, TPD52L1, TPI1, TPM3, TPM4, TRAF3, TRAPPC9,
TRIM37, TRIO, TRPM7, TSC22D1, TSEN2, TSTD1, TTC28, TUBA1B, TUBB, UBE2D2, UBE2L3, UBE4B, UBL4A, UCK2, UGDH, UGGT2, USP32, USP37, UVRAG, VCL, VKORC1L1, VMP1, VPS13D, VPS53, VPS72,
VRK1, WAPL, WDR1, WDR4, WDR62, WWC1, WWP2, XBP1, XPO1, XPO5, XRCC5, XXYLT1, ZFAND3, ZFHX3, ZFP36L1, ZNF217, ZNF609, ZNF804B, ZNRF1, ZNRF3, ZRANB3, ZSWIM5, ZSWIM6
